Procainamide (hydrochloride)_NCI-H596
Homo sapiens, Harmonizome dataset Tahoe Therapeutics Tahoe 100M Perturbation Atlas

Procainamide (hydrochloride) perturbation in NCI-H596 cell line (Tahoe Therapeutics)

Set type: drug perturbation
Association: gene-drug perturbation associations by differential expression of gene following drug perturbation
Measurement: gene expression by RNA-seq

Increased expression (98):
- AKAP12 (A-kinase anchoring protein 12)
- FN1 (fibronectin 1)
- FTL (ferritin light chain)
- AGAP1 (ArfGAP with GTPase domain, ankyrin repeat and PH domain 1)
- PDE4D (phosphodiesterase 4D)
- CTNNA1 (catenin alpha 1)
- PRELID2 (PRELI domain containing 2)
- PDE10A (phosphodiesterase 10A)
- IMMP2L (inner mitochondrial membrane peptidase subunit 2)
- DGKD (diacylglycerol kinase delta)
- LIMCH1 (LIM and calponin homology domains 1)
- TANC2 (tetratricopeptide repeat, ankyrin repeat and coiled-coil containing 2)
- STAT3 (signal transducer and activator of transcription 3)
- RPS3 (ribosomal protein S3)
- SMAD3 (SMAD family member 3)
- GDA (guanine deaminase)
- NT5C3A (5'-nucleotidase, cytosolic IIIA)
- PGK1 (phosphoglycerate kinase 1)
- RPL11 (ribosomal protein L11)
- TPI1 (triosephosphate isomerase 1)
- UBR5 (ubiquitin protein ligase E3 component n-recognin 5)
- PHF21A (PHD finger protein 21A)
- ROBO2 (roundabout guidance receptor 2)
- GOLGA4 (golgin A4)
- ZFAND3 (zinc finger AN1-type containing 3)
- TPT1 (tumor protein, translationally-controlled 1)
- COL5A2 (collagen type V alpha 2 chain)
- RPS8 (ribosomal protein S8)
- HSP90AA1 (heat shock protein 90 alpha family class A member 1)
- MAML3 (mastermind like transcriptional coactivator 3)
- RICTOR (RPTOR independent companion of MTOR complex 2)
- SLC38A1 (solute carrier family 38 member 1)
- EFNA5 (ephrin A5)
- SSBP2 (single stranded DNA binding protein 2)
- ARHGAP12 (Rho GTPase activating protein 12)
- EGFR (epidermal growth factor receptor)
- S100A6 (S100 calcium binding protein A6)
- ADAM17 (ADAM metallopeptidase domain 17)
- MT2A (metallothionein 2A)
- SEPTIN9 (septin 9)
- HSP90AB1 (heat shock protein 90 alpha family class B member 1)
- RPL27A (ribosomal protein L27a)
- YWHAE (tyrosine 3-monooxygenase/tryptophan 5-monooxygenase activation protein epsilon)
- NPM1 (nucleophosmin 1)
- FMNL2 (formin like 2)
- ACTG1 (actin gamma 1)
- CDK13 (cyclin dependent kinase 13)
- RPL5 (ribosomal protein L5)
- PLEKHB2 (pleckstrin homology domain containing B2)
- TTC3 (tetratricopeptide repeat domain 3)
- ERC1 (ELKS/RAB6-interacting/CAST family member 1)
- SMYD3 (SET and MYND domain containing 3)
- FTH1 (ferritin heavy chain 1)
- UBE2E2 (ubiquitin conjugating enzyme E2 E2)
- TAX1BP1 (Tax1 binding protein 1)
- HSP90B1 (heat shock protein 90 beta family member 1)
- KMT2C (lysine methyltransferase 2C)
- AUH (AU RNA binding methylglutaconyl-CoA hydratase)
- ZNF292 (zinc finger protein 292)
- FERMT2 (FERM domain containing kindlin 2)
- DNAJC3 (DnaJ heat shock protein family (Hsp40) member C3)
- MYOF (myoferlin)
- APP (amyloid beta precursor protein)
- MKLN1 (muskelin 1)
- SERPINE2 (serpin family E member 2)
- CDC73 (cell division cycle 73)
- PDLIM5 (PDZ and LIM domain 5)
- TMSB10 (thymosin beta 10)
- ENO1 (enolase 1)
- PABPC1 (poly(A) binding protein cytoplasmic 1)
- MAGI2 (membrane associated guanylate kinase, WW and PDZ domain containing 2)
- RPL23 (ribosomal protein L23)
- WDFY3 (WD repeat and FYVE domain containing 3)
- YME1L1 (YME1 like 1 ATPase)
- ATXN2 (ataxin 2)
- RBPJ (recombination signal binding protein for immunoglobulin kappa J region)
- ITGB1 (integrin subunit beta 1)
- HSPD1 (heat shock protein family D (Hsp60) member 1)
- SPTBN1 (spectrin beta, non-erythrocytic 1)
- MBOAT2 (membrane bound glycerophospholipid O-acyltransferase 2)
- RBM39 (RNA binding motif protein 39)
- MARCHF6 (membrane associated ring-CH-type finger 6)
- CD44 (CD44 molecule (IN blood group))
- ZC3HAV1 (zinc finger CCCH-type containing, antiviral 1)
- RPL37A (ribosomal protein L37a)
- TBC1D22A (TBC1 domain family member 22A)
- POTEF (POTE ankyrin domain family member F)
- DSCAM (DS cell adhesion molecule)
- VMP1 (vacuole membrane protein 1)
- PARD3 (par-3 family cell polarity regulator)
- MDGA2 (MAM domain containing glycosylphosphatidylinositol anchor 2)
- NFAT5 (nuclear factor of activated T cells 5)
- EZR (ezrin)
- NAV2 (neuron navigator 2)
- FAF1 (Fas associated factor 1)
- GPC6 (glypican 6)
- RPS6 (ribosomal protein S6)
- ATP2B1 (ATPase plasma membrane Ca2+ transporting 1)

Decreased expression (77):
- GAPDH (glyceraldehyde-3-phosphate dehydrogenase)
- SERPINE1 (serpin family E member 1)
- RAP1B (RAP1B, member of RAS oncogene family)
- ANKRD11 (ankyrin repeat domain 11)
- ERO1A (endoplasmic reticulum oxidoreductase 1 alpha)
- NALF1 (NALCN channel auxiliary factor 1)
- SYAP1 (synapse associated protein 1)
- PLOD2 (procollagen-lysine,2-oxoglutarate 5-dioxygenase 2)
- FNDC3B (fibronectin type III domain containing 3B)
- KTN1 (kinectin 1)
- FNIP1 (folliculin interacting protein 1)
- CLTC (clathrin heavy chain)
- EEF2 (eukaryotic translation elongation factor 2)
- KANSL1 (KAT8 regulatory NSL complex subunit 1)
- PUM2 (pumilio RNA binding family member 2)
- CD55 (CD55 molecule (Cromer blood group))
- ZBTB20 (zinc finger and BTB domain containing 20)
- LAMB3 (laminin subunit beta 3)
- HMGA2 (high mobility group AT-hook 2)
- MACF1 (microtubule actin crosslinking factor 1)
- GBE1 (1,4-alpha-glucan branching enzyme 1)
- PTK2 (protein tyrosine kinase 2)
- NCOR1 (nuclear receptor corepressor 1)
- MYCBP2 (MYC binding protein 2)
- NF1 (neurofibromin 1)
- FLNB (filamin B)
- ERRFI1 (ERBB receptor feedback inhibitor 1)
- VIM (vimentin)
- AFDN (afadin, adherens junction formation factor)
- FBXO11 (F-box protein 11)
- NAMPT (nicotinamide phosphoribosyltransferase)
- ELL2 (elongation factor for RNA polymerase II 2)
- RPS19 (ribosomal protein S19)
- PCCA (propionyl-CoA carboxylase subunit alpha)
- ANKRD12 (ankyrin repeat domain 12)
- TXNRD1 (thioredoxin reductase 1)
- DCBLD2 (discoidin, CUB and LCCL domain containing 2)
- TRIO (trio Rho guanine nucleotide exchange factor)
- CSNK1A1 (casein kinase 1 alpha 1)
- PRRC2C (proline rich coiled-coil 2C)
- NDRG1 (N-myc downstream regulated 1)
- GPHN (gephyrin)
- RORA (RAR related orphan receptor A)
- HELZ (helicase with zinc finger)
- HSPA5 (heat shock protein family A (Hsp70) member 5)
- EXT1 (exostosin glycosyltransferase 1)
- PTPN12 (protein tyrosine phosphatase non-receptor type 12)
- BBX (BBX high mobility group box domain containing)
- PTMA (prothymosin alpha)
- WSB1 (WD repeat and SOCS box containing 1)
- MMP1 (matrix metallopeptidase 1)
- JMJD1C (jumonji domain containing 1C)
- IGF2BP2 (insulin like growth factor 2 mRNA binding protein 2)
- HNRNPA2B1 (heterogeneous nuclear ribonucleoprotein A2/B1)
- IGF2 (insulin like growth factor 2)
- MYO1E (myosin IE)
- MCL1 (MCL1 apoptosis regulator, BCL2 family member)
- ALCAM (activated leukocyte cell adhesion molecule)
- RNF213 (ring finger protein 213)
- VCL (vinculin)
- BPTF (bromodomain PHD finger transcription factor)
- JAM3 (junctional adhesion molecule 3)
- CLINT1 (clathrin interactor 1)
- CANX (calnexin)
- ASPH (aspartate beta-hydroxylase)
- ANXA2 (annexin A2)
- MED13L (mediator complex subunit 13L)
- DST (dystonin)
- P4HA1 (prolyl 4-hydroxylase subunit alpha 1)
- HNRNPU (heterogeneous nuclear ribonucleoprotein U)
- UBA6 (ubiquitin like modifier activating enzyme 6)
- CADM1 (cell adhesion molecule 1)
- KMT2E (lysine methyltransferase 2E (inactive))
- LDHA (lactate dehydrogenase A)
- KDM2A (lysine demethylase 2A)
- PSD3 (pleckstrin and Sec7 domain containing 3)
- INHBA (inhibin subunit beta A)
